# JAK3 knockdown 96h HA1E

Organism: Homo sapiens
Source: Enrichr library L1000 Kinase and GPCR Perturbations
Set type: genes differentially expressed after knockdown, knockout, mutation or overexpression of the named gene
Resource: https://clue.io/

Up-regulated or higher (300):
ABCD1, ABHD8, ACOX1, ACVR1B, ADAMTSL4, ADARB2, ADPRH, AGO4, AIF1, ANGEL1, AOC2, APAF1, APPBP2, ARFGEF2, ARFIP1, ARHGEF11, ARNT, ASTE1, ATOSB, ATP6V1A, ATP6V1D, ATP6V1H, BAG5, BAZ2B, BEST1,
BLCAP, BPY2, BRSK2, BTN2A1, C2CD2L, C2CD3, C5orf22, CACNG1, CALM1, CCDC88C, CCDC90B, CCND3, CD226, CD300C, CDK2, CDK5R1, CDS2, CDYL, CFAP45, CFTR, CHRNA6, CLIP1, CMA1, CMKLR2, COLQ,
CORIN, CPEB3, CR1, CREBZF, CRIP1, CSF2RA, CSNK1D, CSNK1E, CTAGE11P, CXCR1, CYB561, CYP2R1, DCAF7, DCTN1, DGKA, DHX8, DNASE1, DNASE2B, DOCK10, DOCK5, DPM1, DR1, DYNC1I2, DYNC1LI1, DYSF,
EGF, EIF2B5, ELOC, ENSA, ENY2, EPM2A, ESRRG, FAM149B1, FAS, FBXW7, FGF16, FGF21, FLJ21369, FSCN2, GABARAPL3, GCM1, GDAP2, GJA9, GNAT3, GOSR2, GP2, GPD2, GPR3, GPR45, GRM8,
GTF2B, H2AX, H4C8, HABP4, HCCS, HERC3, HLA-DRB4, HOXB8, HYDIN, IBTK, IER5, IKBKB, IL1RAPL1, ING2, INPP1, INSL6, IRAK4, ISG20L2, KCNE1, KIAA0040, KLC1, KLF17P1, KLHL12, KLHL18, KPNA1,
KRT35, KRTAP1-3, LARP4B, LCMT2, LCT, LDB3, LIG4, LILRA5, LIMK2, MAK, MAPK14, MAPRE2, MARK2, MAST2, MCFD2, MDH1, MED20, MFAP3L, MLH3, MMP1, MON1B, MON2, MRPS14, MTCH1, MUSK,
MVB12B, MYF5, MYH6, MYH7B, MYO5A, NAAA, NABP1, NAGA, NAT8B, NCDN, NEUROG1, NFRKB, NHLH2, NME6, NNAT, NPHS1, NPRL2, NRL, NSF, NUDT9, NUMB, NXPE3, OSBPL11, OSBPL2, OTUB1,
PACC1, PAPOLG, PBRM1, PCDHGA1, PCYT1A, PER2, PHAF1, PI4KB, PIDD1, PITPNA, PLCL2, PNLIPRP1, POPDC2, PPARD, PPME1, PPP1R10, PPP1R3D, PPP2CB, PPP4R1, PREB, PRMT8, PRUNE1, PSEN2, PSMD13, PSMD2,
PSTPIP1, PTAFR, PTRH2, RAB3D, RAB3GAP1, RAB6A, RAB7A, RAI1, RALGAPB, RALYL, RAPSN, RASAL2, RBM5, RCVRN, RFX5, RIN3, RNF170, RPAP3, RPL3L, RPS6KB2, RRP12, RRS1, RTF2, RUBCN, SEC24D,
SEZ6L, SFTPA2, SIGLEC7, SIM1, SIN3B, SIRPB1, SLA, SLC25A20, SLC2A4, SLC49A3, SLFN12, SMARCA5, SMCHD1, SMUG1, SNAPC3, SNX27, SPATA6L, SS18, SSTR2, ST8SIA4, STAM2, STX3, STXBP5L, SUPT7L, SYNJ1,
TACR1, TAS2R7, TBC1D1, TBC1D12, TBC1D13, TBC1D22A, TBX10, TECPR2, TET3, TIGAR, TLR4, TLR6, TM2D1, TM9SF4, TMEM74B, TMEM94, TNFRSF10C, TOR1A, TRAFD1, TRAK2, TRIM5, TTLL5, TTPAL, UBE2D1, UBE2Z,
UBR4, ULK2, USH2A, USP33, VAMP4, VAV1, VDAC1, VPS26C, VWA7, WAPL, WDFY3, WDR44, WSB1, XCR1, XPC, YIPF4, ZKSCAN5, ZNF205-AS1, ZNF343, ZNF45, ZNF549, ZNF614, ZNF764, ZNF79, ZZEF1

Down-regulated or lower (300):
NCAPH2, FANCA, DHODH, ULBP1, SLITRK2, GRIN2B, GABRG3, MVK, POM121, CCDC85B, OR12D2, CFAP410, RPS2P45, FLJ11292, IGSF9B, NPHP4, TIMM8A, ZSCAN2, RECQL4, TCP10L, TRBV10-2, RRP1, KLHL22, FAM182B, JAK3,
CENPO, HUNK, PLA2G3, LOC100130741, MAGEB3, DSCC1, ADAMTS7, MGAT5, ODAD2, LINC01711, GINS3, LMAN2, IL21, ASIC4, ZNF280B, NCKIPSD, YJU2, SLC16A8, MCM3AP, RECQL5, ITFG2, NOX3, ACADS, AKIRIN2-AS1, TEX41,
PRIM1, TELO2, HOXA2, KCNK10, OR7E24, MMP17, N4BP2L2-IT2, HMX1, LTK, ZCWPW1, KCNA4, NTSR1, AUNIP, HTR7, PDX1, KCND1, EYA3, WDHD1, IGHG1, CST8, AMELY, APBA3, IL3RA, WDR4, SLC26A1,
SLC24A1, CCDC57, MOGAT2, VPS13A, WSCD2, NDUFAF5, ABCB11, HDAC6, KANSL3, RTEL1, LOC646934, TEC, DCAF15, MASP2, PAPPA2, PRDM5, ASB7, POFUT2, TCOF1, TEX13A, MMP25, SIRT5, GSN-AS1, AZGP1P1, FGF23,
RUNX2, PRO2012, OR3A2, SERPINA3, TNKS, NOC2L, ART1, LTBP4, PSPN, CRYBB2, ONECUT1, CA5A, FEV, WDR62, LOC440792, FOXP3, CACNA1F, ROS1, MAL, NECTIN1, LOC100129648, DOCK6, ATAD3A, ZNF493, CRYGC,
GSTT4, ZFYVE9, SLC66A1, KCNQ4, TMEM161A, CT62, CIZ1, RPL7, POLRMT, POLD1, BRAF, DPF3, KSR1, DKFZP434A062, SERPINA10, E2F1, CCDC7, GRIN2C, RAD51, TMEM238L, MYCN, MTERF1, ZNF324B, LZTR1, IL5RA,
DHFR, DGCR8, RMND5B, TEDC2, NCLN, S1PR2, PPIL2, FSHR, DRICH1, PCDHGA11, MRM1, C14ORF56, GAN, SMIM2, KDM8, OCLM, OR3A3, OBSCN, TRMT9B, ERCC6L, CLDN9, LBX1, FCN2, GSK3A, NUFIP1,
LMX1B, HRH3, PCYT1B, GCDH, TOP3A, RNF185, OR7C1, CYP2A7P1, GPR32, TIMELESS, CCT8, MED25, SNTB2, GCGR, IKZF4, SELL, KRT19P2, ATF6B, GPR37L1, MYCNOS, ASMT, MLLT10, CCHCR1, CYLC1, ABO,
HTR1E, TRAIP, ZNF174, PCDHGC3, OR5I1, C10orf95, RPS14, F2RL3, PTCH2, RANBP1, XYLB, CDKL5, GDNF, LMAN1L, GRM4, NOS1, ATP8B2, SCN5A, ADAM22, CMKLR1, ZBTB7B, KCNAB3, BUB1, MTSS2, RPAIN,
KIAA1654, HCFC1, SPACA1, CDC25C, LOC399904, TRAPPC9, NPAS1, LIM2, HTR5A, SLC35A1, CPS1-IT1, CCT8L2, SLC12A4, TBL3, PTCH1, KCNC3, MTNR1B, ADAM20, SLC27A2, ZNF507, DDX51, ALLC, AOC4P, MTHFR, ALDOAP2,
DPH5, ABCD4, AFF2, CHRNB3, KMT2D, GUCA1B, CHRNE, TMLHE, LOC400084, SLC30A3, BTBD7, DOC2B, RNASEL, DDX28, C1orf159, GABRR2, TOP3B, TUBGCP2, NCR1, PGP, HR, GLP1R, ENTPD2, PKD2L1, ARHGAP11A,
KRT33B, PBX2, SPAG8, NDUFA9, SIX5, B3GNT4, PCDHA2, RHO, CCN1, CACNA1I, FAM66D, B4GALNT1, EXD3, NACA2, VSX1, CEMP1, GNB1L, GNG3, ABI3BP, NKX6-1, CYP1A2, TONSL, CCDC82, ZNRF4, GRM7
